Gene list: Carbon Tetrachloride-775 uM in DMSO-Rat-Primary rat hepatocytes-1d
Species: Rattus norvegicus
Database: Enrichr library DrugMatrix
Set type: genes differentially expressed in rat or human cells and tissues after a compound
Resource: https://ntp.niehs.nih.gov/drugmatrix/

Up-regulated or higher (307):
Ube2b, Man2c1, Bex3, Ephx2, Dus1l, RGD1563521, Stip1, Sdcbp, Raly, Psmd2, Gspt1, Use1, Naxe, Pcbp1, C3, Eif4e2, Srsf5, Atp6ap2, Reep6, Isyna1, Pecr, Ldhal1, Slc17a5, Tspan3, Churc1,
Npc2, Uap1l1, Tagln, Echdc2, Gchfr, Rpl23, Cuta, Cdc50a, Cnp, Acta1, Fcf1, Hspa5, Rbm3, Fkbp11, Zfp36l1, Man2a1, Cd1d1, Trak2, Psma5, Havcr1, Gnb1, Sorbs1, Xpo1, Banf1, Pigr,
Chd7, S100b, Gpnmb, Hprt1, Nsmce1, Ube2e2, Chmp6, Coa5, Ugdh, Acads, Snw1, Tmed10, Prdx4, Anpep, Pah, Siae, Apoc1, Adh1c, Sult1a1, Tmem176a, Acsl1, Tcp1, Fbxl5, Fundc1, Tmed9,
Stk38, Plcg1, Psma4, Commd8, Serp1, Rnaset2, Selenof, Dnase2b, Ppp4r3a, Pyroxd2, Zfp644, Nrep, Psmc1, Ltap1, Cavin3, Sdf2l1, Dnajb9, Arfgap3, Creld2, Dlat, Adtrp, Sod2, RGD1564906, Usp5, Pacc1,
Papss2, Acot13, Cr1l, Ppp1r14a, Cyp2c6, Herpud1, Rpl6, Adi1, Ca3, Gadd45a, Mrpl28, Ppif, Rbpms2, Adora3, Ifrd1, Ahcy, Dync1i2, Resf1, Lamp2, Vps51, Psmb10, Egln1, Nme1, Lrpap1, Acadl,
Hmgn1, Actl6a, Ldhd, Sdf4, Pccb, Glb1, Hspb8, Atf3, Tubb5, Ddx24, Ddx39a, Stard7, Psmb3, Ddx54, Dio3, Tceal9, Ddx50, Sec11c, Acadm, Ttc1, Nsa2, Plbd2, Ccdc17, Proc, Lhpp,
Psmd4, Nme3, Skap2, Acaa1b, Pdia4, Cav1, Psat1, Thada, Fam216a, Cdh1, Gbe1, Trappc6a, Phpt1, Ddx42, Hadh, Arf4, Eif5, Rnase4, Lman1, Nme2, Tm4sf4, Glod5, Scp2, Ssr2, Asgr1,
Lamtor2, Dapk1, Rmi1, Cryab, Glul, Epcam, Slc6a18, Nlgn2, Rnf10, Klf6, Ppp2cb, Ankrd13c, Sec11a, Hspa8, Dusp3, Tle5, Cxcl9, Ccdc28a, Scn4a, Serpina10, Tmem222, Rps17, Ctsl, Ugp2, Fads1,
Myadm, RGD1561117, Cd63, Ubl3, Atp6v0b, Tceal8, Pdlim1, HSD3B, Rps15, Sms, Cd302, Pgk1, Copb2, Pdrg1, Selenbp1, Rbis, Bri3, P4hb, Cpb2, Stk10, Enpp3, Pon1, Tmem256, Marcksl1, Cmc1,
Hmga2, Micos10, Cox7b, Pmpca, Hnrnpm, Mgat3, Fez2, Dnpep, Fam32a, Csde1, Mtor, Gsta2, Pabir1, Snrpel1, Rpp14, Sh3bgr, Ubr7, Atp5mc3, Magt1, Prph, Lcn2, Timcc, Plat, UGT1A6, Rarres2,
Manf, Map2k5, Clu, Apoe, Tram1, Wdr1, Akr1b15, Pck1, Mpnd, Aifm1, Btg2, Ints14, Urah, Myh9, Pdia3, Flna, Fetub, Sorbs2, Tln2, A2m, Ptpn21, Popdc2, Slc4a4, Tacr1, Rbm10,
Aldh3a2, Smim14, Srd5a1, Hp, Fcgrt, F10, C9, Ndufb8, Slc40a1, Skic8, Bkgd, Sox4, Cp, Gldc, Serpina3c, Cyp51, Mrpl43, Slc16a3, Itih4, Mst1, Ccn2, Cstb, Pon2, Dstn, Canx,
Decr1, Apoa2, Sts, Ttyh3, Wfdc2, Rbp1, Cdv3l1

Down-regulated or lower (293):
Nedd4, Poglut1, Apcs, Dazap1, Lurap1l, Tpm4, Adora1, Kansl2, Sigmar1, Alcam, Usp3, Glmp, Anxa5, Tmbim6, C13h1orf115, Nherf1, Gc, Degs1, Ldha, Tst, LOC120101643, Ap2m1, Slc39a4, Araf, Tmem128,
Etnk1, Trir, Eif4g2, Tagln2, Txndc12, Cdipt, Tsku, Gypc, Ube2g2, Kmt5a, Pnpla2, Atp5po, Rps11, Sft2d2, Ppp2r1b, Stx4, Rhoa, Lypla2, Exosc4, Psme4, Tgm2, Ddi2, Rnps1, Ptgr1, Kti12,
Ptpn11, Ebpl, Mat2b, Brox, Prelid1, Smad5, Macir, Rack1, Tbca, Ang, Abcf2, Kat2b, Ube2z, Vdac2, Tmem50a, Col4a1, Lamtor1, Cisd1, Sdhd, Spp2, Sft2d1, Vps29, Atp5mc1, Fam98a, Zfx,
Pfdn1, Itih3, Rhog, RT1-Da, Rpl29, Cog2, Fkbp1a, Cox5a, Ak3, Swi5, Nap1l4, Mpc1, Eif2s1, Cdc42, Pofut2, Rraga, Rab11b, Lbp, Tpt1, Akr7a3, Eef1b2, Pitpnb, Ube2l6, Carhsp1, S100a16,
Phlda3, Sdc2, Rbm8a, Itgb1, Mrpl53, Adam15, Pdcd6ip, Vdac3, Ninj1, Fam120a, Tomm22, Herc4, Serpina3n, Serpina3m, Cxcl1, Ybx1, Srm, Avpr1a, Mrps12, Ccl2, Bag3, Rheb, Rpl12, Cks2, Pkp2,
Sertad1, Vtn, C5h1orf174, Prkci, Prdx1, Psmd6, Ciao2a, Selenop, Clcc1, Trpc4ap, Pttg1ip, Hsd17b6, Ints13, Palm2akap2, Mbd3, Ybx3, Tuba1b, Tars1, Sub1, Mterf4, Slc25a10, Ergic1, Fads3, Gstp1, Eif2s2,
Ddx1, Ube2j2, Akr1a1, Kdelr1, Tmem205, Paics, Rps20, Sae1, Msrb1, Cldn3, RGD1561181, Agrn, Copz1, Bsg, Cnot8, Rpl39, Calm2, Hhex, Clns1a, Gars1, Bud23, Fat1, Ipo4, Acta2, Atp5mc2,
Mgst1, Dhrs1, Timm23, Dis3l, Tmem175, Ephx1, Rpl10a, Cnn3, Nsun2, Gstm1, Agt, S100a10, Kcnj8, Kcna2, Grhpr, Cacul1, Fbxw5, Lgals3, Sparc, Ubqln1, Mtmr11, Ypel3, Srsf11, Cfl1, Tmod3,
Btf3, Nek9, Ppp1ca, Anp32a, Osgin1, Tubb4b, Atp5f1d, Akr1c14, Sumo3, Aldh16a1, Nit1, Bckdhb, Bzw1, Psma6, Tspan31, Prcp, Npm1, Rps3a, Ilk, Ndufb10, Ostf1, Crym, Shmt2, Arhgap8, Psmg1,
Apoa1, Psme2, Id3, Msmo1, Gclm, Macroh2a1, Puf60, Pgrmc1, Nek7, Taldo1, Osbpl9, Cycs, Nr0b2, Dnttip2, Casp7, Rps5, Usp48, Ugt2b15, Dynll1, Guk1, Rad23b, Higd2a, Fth1, Ppp3r1, Rps10,
Rpl32, Mrpl17, Nudt21, Plaat3, Cops9, Atp6v1c1, Armc10, Hnrnpa1, Alb, Plrg1, Atp6v1f, Rab11fip5, Slc2a9, Vangl1, Rpl21, Eif4ebp1, Cd2ap, Prkar1a, Cyp2c22, Lamp1, Rps8, Rpl10, Psma2, Rps6, Fam111a,
LOC685548, Mtarc2, Tsc22d1, Orm1, Hypk, Psmc4, Nfe2l2, Psmb9, Tnfaip1, Baz1b, Ipo7, Cyp26b1, Cidea, Mgat4b, Rexo4, Ndel1, Lyar, Pts
